Organism: Homo sapiens
Source: Enrichr library LINCS L1000 Chem Pert
Set type: genes differentially expressed after treatment with a drug or compound
Resource: https://clue.io/

Up-regulated or higher (65):
ABI2 ACAA2 ADCY9 ADH5 ALG8 ANXA7 APOBEC3A APOBEC3B ARFIP1 ARID5B ASB4 ATP5PF AURKA BTBD2 BTF3P11 CACNG4 CACNG5 CBLL1 CCNB2 CHCHD7 CSF2RA CTSE CYP1A2 CYP2E1 CYTH1
DCAF11 DLGAP2 DNAJA2 DYNC1LI2 EIF3M ETF1 FAM182B FRMPD1 GCLC HNRNPA3 HNRNPH2 HS3ST3A1 IER3IP1 IKZF1 IL16 KATNA1 KCNQ1 LAP3 LGI1 MAPKBP1 NOP14-AS1 NPEPL1 NPHP4 PDGFA PKLR
PMPCA PPP2R5B PPP3R1 REEP4 RPA1 RREB1 SERPINB13 SOX11 ST3GAL6 TBC1D1 TRIM13 WNT7A WSB2 ZNF10 ZNF451

Down-regulated or lower (46):
- ANKRA2 (ankyrin repeat family A member 2)
- APOC1 (apolipoprotein C1)
- ATP2B3 (ATPase plasma membrane Ca2+ transporting 3)
- CARMIL1 (capping protein regulator and myosin 1 linker 1)
- SH3BP5 (SH3 domain binding protein 5)
- DNAL4 (dynein axonemal light chain 4)
- CA4 (carbonic anhydrase 4)
- NR0B1 (nuclear receptor subfamily 0 group B member 1)
- NPR2 (natriuretic peptide receptor 2)
- ADAM23 (ADAM metallopeptidase domain 23)
- TFAP2A (transcription factor AP-2 alpha)
- GARRE1 (granule associated Rac and RHOG effector 1)
- CD164 (CD164 molecule)
- HDAC6 (histone deacetylase 6)
- CACNB2 (calcium voltage-gated channel auxiliary subunit beta 2)
- SYK (spleen associated tyrosine kinase)
- CALY (calcyon neuron specific vesicular protein)
- PRAF2 (PRA1 domain family member 2)
- KNG1 (kininogen 1)
- CALU (calumenin)
- ADAMTS7 (ADAM metallopeptidase with thrombospondin type 1 motif 7)
- SMC1A (structural maintenance of chromosomes 1A)
- AKR1B1 (aldo-keto reductase family 1 member B)
- CORO1A (coronin 1A)
- MELK (maternal embryonic leucine zipper kinase)
- ALX3 (ALX homeobox 3)
- ATP6V1C1 (ATPase H+ transporting V1 subunit C1)
- ATP2C1 (ATPase secretory pathway Ca2+ transporting 1)
- FDFT1 (farnesyl-diphosphate farnesyltransferase 1)
- BCAT1 (branched chain amino acid transaminase 1)
- CD300A (CD300a molecule)
- BHLHE40 (basic helix-loop-helix family member e40)
- DYRK1B (dual specificity tyrosine phosphorylation regulated kinase 1B)
- TLCD3A (TLC domain containing 3A)
- BCLAF1 (BCL2 associated transcription factor 1)
- CAT (catalase)
- RAC2 (Rac family small GTPase 2)
- XBP1 (X-box binding protein 1)
- IGFBP6 (insulin like growth factor binding protein 6)
- HOPX (HOP homeobox)
- RAP2C (RAP2C, member of RAS oncogene family)
- JPT2 (Jupiter microtubule associated homolog 2)
- ARMC9 (armadillo repeat containing 9)
- CLDN7 (claudin 7)
- FAM149B1 (family with sequence similarity 149 member B1)
- CLINT1 (clathrin interactor 1)

Set: CPC006 HCC515 6H-rho kinase inhibitor iii [rockout]-10.0
